SARS-dORF6_0Hour_23935999_GSE47960
Homo sapiens, Harmonizome dataset GEO Signatures of Differentially Expressed Genes for Viral Infections

Study: GSE47960
Link: http://www.ncbi.nlm.nih.gov/geo/query/acc.cgi?acc=GSE47960
Set type: virus perturbation
Association: gene-virus associations by differential expression of gene following viral infection
Measurement: gene expression by microarray

Increased expression (300):
EXOSC8, MDP1, TELO2, PPP4R1, CCDC59, TTC32, MED10, OSR2, ZNF57, RP9, MRPL11, IFI27L1, TMEM11, FRY, ZNF26, ZNF513, SDCBP2, KIAA0513, DDIT4, GIN1, PTP4A2, GABPB1-AS1, CEBPG, PCGF6, RRP15,
UBE2J1, PDRG1, SNRPF, ANP32A, NDUFA7, FBXO7, VDAC2, CD68, POFUT4, ZNF550, ZCCHC4, BCDIN3D, PSMD12, GCFC2, SNX5, ZNF850, CAVIN3, ZNF554, SENP5, ZNF222, ATP5F1C, BIK, ARHGAP42, METTL5, MPPE1,
SNAPC5, EHD1, PPP1R18, PIGL, LMTK1, STAG3, ZNF670, PSEN1, MAS1L, NUP58, SIVA1, GPR87, CRB3, CDR2, ZNF133, MFF, SETD3, DPP7, EEFSEC, IER5L, INTS6-AS1, USP18, RAN, ZBTB35, TMEM128,
NIP7, NUBP1, CCNC, ARPP19, IFRD1, BRIX1, C19orf53, TCEAL5, TXNRD1, TAS2R31, UIMC1, IFNAR1, GTF2E1, RC3H2, DUSP12, CARS1, CLP1, APOM, MAPK6, LBR, WTAP, PIN1, SDHAF1, LPAR1, TDG,
SFR1, PPP2R2A, CMC2, NCBP2, ENO1, OBI1, MRPS18C, RGS10, BUD13, PTPRH, PCGF1, MED28, SPRY1, VAPA, PHF23, SERTAD4-AS1, ZNF250, EXOSC3, DESI2, HAUS2, ATRAID, SNAP23, NUP85, MTRFR, ZNF567,
ZNF555, FAM216A, CNPY2, GABRG2, ZNF791, CCDC57, CHD1, KBTBD2, DDX21, SLC25A38, PLRG1, NDUFB6, ZNF419, STAMBP, TMEM39A, EXOSC7, TFR2, TPM4, EMC7, PEX14, MT1H, EMP3, SPRING1, ING2, BNIP1,
HYAL2, DCP1A, EMG1, CDH7, ZNF436, GNL3, RIOK3, RRP8, SLC25A26, RNASEH2B, CARD19, HDIP1, DBF4, FRS2, EMC8, PIGN, CBR3-AS1, PITPNB, ZNF200, SNHG12, ASB7, PDK1, CHMP2B, MPC2, CDKN2D,
KCTD3, TM2D1, MAD2L1BP, SUV39H2, CYFIP1, ADPRS, LOC100129138, DNAJC9, C1orf54, ZBTB7B, GPANK1, RASSF7, ZBTB16, EGLN3, SPRYD7, GIPC1, ITCH, ANGPTL4, LRRC57, MBIP, IGBP1, GTPBP4, CDC34, ST14, EBLN2,
NUP160, LSM6, RPL11, HSPA14, OR10C1, PPT1, ADPGK, IDH3B, AQP10, MLX, BBC3, FASTKD3, BORCS6, CCDC43, ZNF607, MMP14, JMJD6, THOC3, AKR1C1, UGT2B10, BZW1, ZMYM5, SRSF7, EMC9, ZNF181,
GINM1, CDK5RAP1, CUTC, HNRNPA1L2, RRAGC, C8orf58, PDCD2L, ZNF425, ZNF7, PRDX4, RLIG1, CLDND1, RPF1, YIPF2, PSMB2, ZNF79, ARL6IP6, KDM3A, ZNF655, GLB1, SNRPB, NDRG1, THAP9-AS1, AKIRIN1, RASSF1,
SEC13, PHETA2, ADH5, PSMD13, KPNB1, DARS1, CDKN1C, ZNF2, RPL37A, FZR1, NFE2L3, PDCD2, ARLN, C2orf69, ETF1, NOP14-AS1, MRPS23, SDE2, HDAC11, DENND10, RPL23AP82, SNHG16, NAPG, EIF2S2, ZNF615,
WSB1, LINC01559, EFNA1, MARK3, ZC3H12C, C17orf58, IFI27L2, PNRC2, ZBTB34, KIF23, ATP5MC3, SWAP70, LRRC42, UBE3A, KTN1-AS1, VAMP3, DAPK2, RNF34, MRPL23, NEK8, GDF15, PSMC1, AOPEP, TTC9, ZNF443

Decreased expression (300):
UGGT1, ZNF573, MED20, ZNF717, RPP25L, MLLT3, ELP6, GRHL2, TTC27, COA3, LRP6, FNBP1, TGIF1, SLC60A2, PRKACA, BTG2, NCBP1, CA5B, ST6GALNAC1, ZDHHC4, PPP1R12A, PNPLA4, FASTKD1, CREB3L4, ZMYND11,
OGT, ZC3HC1, TTC17, CERT1, ZYG11B, LRRK2, SSR4, BANP, C19orf25, PTEN, ARID5B, PLEKHM3, SAC3D1, ATRIP, MEIS1, TAMM41, SLC12A7, RPP25, INTS7, LINC00649, ALG6, KLHDC8B, GIMAP2, DBT, HSD17B4,
NAV2, AMMECR1, METTL14, FAM241B, ANKIB1, ANKRD17, MAPK1, RSU1, FAM76B, STXBP5, TBX1, FHOD1, AP1G1, PBRM1, FRAT2, SATB2, PTGER4, THAP8, ALG9, YTHDF3, CLCN3, MID2, AFF1, CLCC1, TAF9B,
SERPINH1, RPRD2, RNF19B, SLMAP, CDC42BPG, TRIM45, CYTH3, RAB14, NDUFV3, SLC44A1, ZNF609, CNOT1, RELCH, PML, WDR55, WDFY3, COQ8A, SLC61A1, TNRC6B, FOSB, CDK13, HIF1AN, KDM5A, TCF7L2, NCEH1,
ATP1B1, USP48, PRR14, DUSP4, ATF7IP, PAK2, RBM19, TTC38, GOLM1, PARP2, EHF, DUSP6, LUC7L2, ZFX, SMARCA5, ELMOD3, TRIB1, ZNF681, INVS, CDK19, GSTCD, ATP23, CFB, SACK1F, GFUS,
FAM111A, UBE2L6, ZFYVE19, PTPN6, FHIP1B, AASDH, METTL13, MDK, SEZ6L2, TRIM68, LIMK2, DFFB, EGR4, TCEA1, PIP4K2A, ASMT, BMAL1, RNF217, TCHP, CAPN3, HTATSF1, TST, WDR7, MCRIP1, IER2,
NSD1, ZNF750, SYNRG, PAFAH1B1, SOBP, DKFZP564C152, HEXIM2, ZNF506, ASXL2, SNRNP200, RAB5B, PHC1, KGD4, PPA1, GTF2A1, PPP2R5A, REST, SF3A3, UCK1, VPS28, BTRC, TRNT1, PTK2, MRPS26, PLAAT4,
CLPP, TYW5, PLEKHA6, CTSC, TP73, UBXN2B, MANBA, CCNL1, RDH10, SPAST, ADAP2, LOC100287015, ICA1, FIGNL1, SPECC1L, UBA7, LAS1L, HEATR3, ADA, SYTL4, MAP3K3, CSNK1G3, BPTF, YOD1, SUFU,
BOLA2B, BRCC3, CLASP1, CHADL, GABPB2, LMBRD2, SP1, NAPEPLD, MED14, MINDY1, ZNF580, FAM114A1, TRERF1, PAAF1, SLC46A3, TECPR2, CPEB3, TESK2, TSPAN33, STK11IP, NLK, ELMO2, CNNM4, CEP76, BCORL1,
MRPL19, COMMD4, RBM8A, DENND2D, PDHX, ZNF692, LOX, UBASH3B, DNAJC12, FBXL7, FIS1, ING3, HMG20B, UBR2, NXF1, VMP1, BCL2L11, HEXIM1, ZNF546, RGS17, RBM4B, ARHGEF37, HIRA, GSE1, GSK3B,
RALGAPA2, ANKHD1, MMACHC, SLC35E2A, TIPIN, GCN1, UBR1, PEX19, ZNF618, PXK, GLOD4, YIF1A, SPG11, SORT1, MOV10, ARCN1, PPP1R3B, SLC5A1, PPT2, HADHB, TAF1, PIGO, PHKB, BLOC1S1, CPE,
ALG8, STX12, ADGRA3, CFD, NCAPD3, TASOR, ZNF532, YLPM1, GOLGA1, ARFGEF2, JMJD7, MBTD1, LOC100128775, PHLDB1, APLP2, TBC1D4, KDM2B, INTS9, DCAF6, CTAGE4, GEM, PAK6, GAPVD1, ENTPD7, NCOA6
